LJP007 MCF7 24H-OTSSP167-10
Homo sapiens, Enrichr library LINCS L1000 Chem Pert

Set type: genes differentially expressed after treatment with a drug or compound
Resource: https://clue.io/

Up-regulated or higher (134):
ABCA1, ADD3, ADH1B, AHCYL1, AKR1B1, ALDH1A3, ALDH5A1, ALDOA, ANXA11, ASPN, ASRGL1, BBLN, BCHE, BLNK, BTN3A2, CALD1, CAV1, CAV2, CCL5, CCN2, CCND2, CDH6, CDS1, CHST1, CLDN10,
CNR1, COL3A1, COL5A2, COTL1, CPD, CPM, CRISP3, CRISPLD2, CXADR, CYBA, DBN1, DDAH1, DEGS1, DKK3, ECM1, EFEMP2, ENO1, EPHX1, EREG, EXPH5, FADS2, FAM149A, FAM171A1, FHL1, FOLH1,
G0S2, GALNT12, GBP1, GDE1, GNB5, GNG11, GPM6A, GPNMB, GPX1, HLA-DQA1, HLA-E, HOMER2, HSD17B6, IDH2, IFITM1, IFITM2, IFITM3, IGFBP7, ISYNA1, ITGB5, KDM5D, LAMC1, LOX, MAOA, MAP1B,
MEIS2, MFAP3L, MFAP5, MGLL, MN1, MSN, MSX1, MT1M, MX1, MXRA5, NKG7, NRGN, NUCB1, OLFM4, ORAI2, PCCA, PDCD4, PDE9A, PECAM1, PLA2G2A, PLPP1, PNMA2, POLR2E, PRAME, PRKACB,
PRKAR2B, PTGS1, PTPRD, RAB3B, RPS4Y1, RSAD2, RUBCNL, SAT1, SCARB2, SCD, SCD5, SCG2, SCGB2A1, SEL1L3, SERPING1, SHMT2, SLC35F2, SLC4A4, SORBS2, SPARC, SPON1, STC1, STOM, SYBU, TFPI2,
TGFA, TNFSF10, UCHL1, VCL, VLDLR, VTCN1, XAF1, ZMAT3, ZMYM2

Down-regulated or lower (93):
PLPP3, SFN, S100A8, GINS1, HSPA8, S100A9, GCH1, SERTAD2, SNRPB2, NOL11, POP4, SORL1, LUC7L3, GATA3, SDC4, NXT1, BAMBI, CALML3, PCNA, NUP62, ARMCX6, RAE1, TSPAN13, KRT6B, MREG,
POLG2, ESF1, CSTA, AURKA, IMP3, BCL2A1, ABCF3, DHRS2, JMJD6, CDKN1B, NPY1R, MAL, LTF, TERF2IP, TACSTD2, KYNU, HES1, KRT17, DKK1, KRT14, NGDN, CHORDC1, XBP1, POLE2, GABPB1,
TMEM97, BAG3, TIMM9, SPRR1B, SMG8, SPINK1, SOX4, KRT15, DPM1, UCK2, CD24, SERPINB5, ATF1, TFAP2C, CDK1, CSTF1, TSKU, TM4SF1, PHF20, NOP56, NCOA3, HSPA1A, G3BP1, C2CD5, FOXJ3,
RAB33A, TFAP2A, TBP, CCNA2, BZW2, DLK1, CDC20, FASTKD5, CDCA4, CACYBP, IER3, VGLL4, IVNS1ABP, EIF1B, PTGDS, UBE2C, KRT10, PNP
